Set: LUC FBS
Species: Homo sapiens
Database: Enrichr library LINCS L1000 Chem Pert Consensus Sigs
Set type: genes differentially expressed after treatment with a drug or compound
Resource: https://maayanlab.cloud/sigcom-lincs/#/Download

Up-regulated or higher (244):
ACP6, ACSL5, ADCY7, ADORA2B, AGAP1, AGRN, AHR, AKR1C3, ALCAM, ANP32A, ANXA2, AOC1, APH1A, APOA1, APOLD1, ARID5B, ATP2B1, ATP6V0E2, AXL, BCAM, BCL3, BEX1, BTBD1, BUB1, C4BPB,
CACNA2D2, CASP2, CCDC88A, CCN2, CCN3, CCNI, CD163, CD300A, CD84, CDKN3, CEP55, CES1, CIRBP, CIT, CLEC2B, CLIC2, COL11A1, COLEC12, COX6C, CP, CPVL, CRABP2, CRYBG1, CST1, CST3,
CTSO, CTSZ, CXADR, CYP4B1, DACH1, DBP, DCK, DHCR24, DKK2, DLGAP5, DNASE1L1, DPYSL2, DUSP6, EBP, EIF1AY, EIF2S3, EIF5A, ELN, EMP2, EPB41L4B, EPHX1, ERAP1, ERBB4, F13A1, FABP1,
FASTKD5, FBN2, FBP1, FCGR3B, FGR, FHL1, FKBP9, FLOT2, FLT3, FOLR1, FOXG1, FTH1, FUCA1, FXR1, GDF15, GDPD5, GJA1, GLUD1, GLUL, GOLIM4, GPC4, GPR183, GSK3B, GSTA1, GSTM3,
HBB, HLTF, HMGN3, HNMT, HNRNPL, HOXC10, IFI16, IFI44, IFI6, IFITM1, IFITM2, IFITM3, IGFBP2, IL13RA1, IL13RA2, INSIG1, ITGA4, ITPK1, ITPR3, JUND, KCTD5, KDM5A, KIF23, KLF9, KRT5,
KRT6A, KYNU, LAMP3, LAP3, LDLRAD4, LGR5, LOX, LRP8, LRRC15, LY75, LY96, MAD2L1, MAP2K6, MARCKSL1, MFAP2, MID1IP1, MINK1, MKRN1, MOAP1, MVP, MX2, MYB, NAA40, NBR1, NDFIP1,
NDUFA1, NECTIN3, NEK2, NINJ2, NPC2, NR1D2, NRIP1, NTRK2, NUMA1, NUSAP1, OIP5, P3H2, PALLD, PDP1, PENK, PER2, PIGB, PIK3R1, PIP4K2A, PIP5K1B, PLAAT1, PLAC8, PLEKHB1, PPDPF, PPP2R5C,
PRAME, PROM1, PTER, PTGDS, PTN, RAPGEF5, RBM15B, RBM3, REPIN1, RETREG2, RFC2, RPP38, RPS6KA1, RXRA, S100A2, S100A8, SAMHD1, SARAF, SCD, SDC2, SEL1L3, SELENOP, SEMA3C, SEMA5A, SF3A2,
SHCBP1, SHTN1, SLC39A8, SLC67A1, SLC7A1, SLC7A11, SMURF2, SORL1, SOX11, SQLE, STC2, STT3A, TAC1, TADA3, TAF10, TGFA, TGFBI, THBD, TIMM17B, TIMP3, TLK2, TMC5, TMSB15A, TNNC1, TNS3,
TPM2, TRIB2, TRIB3, TRIP13, TSPYL5, TUBB2B, TWIST1, UBE3C, UCP2, VSIG4, VTCN1, WDTC1, XYLT1, YPEL1, YWHAE, ZBTB18, ZBTB38, ZMIZ1, ZNF217

Down-regulated or lower (248):
CFH, RSRP1, SIRPA, ANO10, ID3, COL15A1, QPCT, ANKRD10, BAMBI, GREB1, COMMD10, YWHAB, PLBD1, SCUBE2, ATP1A2, C7, GALNT14, SCGB2A2, TFF1, STOM, DKK3, CYP1A1, GCH1, SELENOT, GRB14,
SLC2A3, KLF6, TIA1, CLIC3, LDB3, BPGM, LYRM4, GOLM1, CTSG, HOXB2, RAD23B, TMEM100, RARRES2, COL9A3, LSM7, PHKA1, TMEM230, SLPI, RAB3B, NXT1, CRLF1, RESF1, TMT1A, ABCC4, CCND2,
PCLAF, FNDC3B, TCTN1, ZNF337, DNAJC12, MCAM, IRS2, IDH3B, NID2, CRISP3, PXN, THSD7A, CST6, CD9, DYNLL1, RGS5, PSCA, DNM1L, RBPJ, POLR3B, SMAD1, COX7A1, CDK2AP1, CRIP2, GNG11,
NME1, JCHAIN, FKBP4, POGLUT2, ABCA8, ZNF133, TNFSF4, CETN2, C1R, RPL10, KRT7, RFC5, FGFR3, CHGB, SERPINE2, ZNF207, MKKS, SNRPB2, HTATIP2, ITM2A, CTSA, KRT8, SAMD4A, MPO, NR2F2,
PTGER3, FAR2, MLXIP, HSPA6, ITPA, ADGRG1, TAOK3, PACSIN2, MED21, RUFY3, CDS2, S100P, GAL, MCM6, COL9A2, TRIAP1, GABBR1, BMP2, ARG1, JAG1, RPP40, CFB, CXCL11, HOXB6, NUP37,
RNF24, DNAJB4, MGLL, TNFRSF10B, PEG3, DMD, HHEX, CYTL1, CRNKL1, CLEC11A, ELANE, NMI, LTF, ACSL1, SYBU, CENPU, APMAP, ZNF91, ARHGEF7, CKAP4, SCRG1, COBL, CEP83, NSDHL, NAGK,
PAXBP1, NSFL1C, RAN, GULP1, IGF2BP3, IGFBP5, CD200, ARHGDIB, ITPR2, ME1, MSMB, TM4SF4, HLA-DQA1, WASHC4, LMO4, PTGES, PLA2G2A, TYMS, PRG2, KRT18, HOPX, CKS2, VPS16, CD59, PEX6,
ANKLE2, POP5, OSBPL1A, TMX4, SLBP, EPS8L1, TLE4, SOD2, BMP4, PKP2, PCNA, PLK2, YARS2, MAST4, ADGRG2, NRCAM, PCK1, ACTN1, MS4A3, FXYD3, HGD, PDZK1IP1, SCGB1D2, ZSCAN18, STAR,
HSPB8, GPX1, AGR2, NMB, LITAF, CAV2, NOP56, PDE4B, HAL, FMOD, ITGA6, ALDH1A1, SLURP1, PDLIM5, SINHCAF, AZGP1, MUC5B, CDC34, NAP1L2, TRAM1, DCX, RRBP1, RARRES1, ATP8B4, PRNP,
PKIG, CACNB2, LAMB1, SCGB2A1, PANK2, SNRPB, GNPTAB, SORBS2, A2M, HMG20B, CSNK2A1, MRPS35, GNAI3, FKBP1A, LXN, MPHOSPH8, RIPK2, CAPN6, KATNBL1, NIT2, PLAT, TARP, NUDT9
